Amsacrine_SW 1271
Homo sapiens, Harmonizome dataset Tahoe Therapeutics Tahoe 100M Perturbation Atlas

Amsacrine perturbation in SW 1271 cell line (Tahoe Therapeutics)

Set type: drug perturbation
Association: gene-drug perturbation associations by differential expression of gene following drug perturbation
Measurement: gene expression by RNA-seq

Increased expression (100):
- HSP90AA1 (heat shock protein 90 alpha family class A member 1)
- HSP90B1 (heat shock protein 90 beta family member 1)
- LOC112694756 (uncharaterized LOC112694756)
- MACF1 (microtubule actin crosslinking factor 1)
- MBNL1 (muscleblind like splicing regulator 1)
- NAV2 (neuron navigator 2)
- SVIL (supervillin)
- SEMA3C (semaphorin 3C)
- MBNL2 (muscleblind like splicing regulator 2)
- HSP90AB1 (heat shock protein 90 alpha family class B member 1)
- CHD1 (chromodomain helicase DNA binding protein 1)
- HSPH1 (heat shock protein family H (Hsp110) member 1)
- LRBA (LPS responsive beige-like anchor protein)
- DYNC1H1 (dynein cytoplasmic 1 heavy chain 1)
- RNF145 (ring finger protein 145)
- ZSWIM6 (zinc finger SWIM-type containing 6)
- PKM (pyruvate kinase M1/2)
- FMNL2 (formin like 2)
- YWHAZ (tyrosine 3-monooxygenase/tryptophan 5-monooxygenase activation protein zeta)
- CUL3 (cullin 3)
- SLC2A3 (solute carrier family 2 member 3)
- MAP3K2 (mitogen-activated protein kinase kinase kinase 2)
- ABTB2 (ankyrin repeat and BTB domain containing 2)
- ANXA1 (annexin A1)
- P4HA1 (prolyl 4-hydroxylase subunit alpha 1)
- MAP4K4 (mitogen-activated protein kinase kinase kinase kinase 4)
- RAD23B (RAD23 nucleotide excision repair protein B)
- PNISR (PNN interacting serine and arginine rich protein)
- SMAD3 (SMAD family member 3)
- SQSTM1 (sequestosome 1)
- HNRNPU (heterogeneous nuclear ribonucleoprotein U)
- TOP2A (DNA topoisomerase II alpha)
- PTPN12 (protein tyrosine phosphatase non-receptor type 12)
- GAPDH (glyceraldehyde-3-phosphate dehydrogenase)
- ERO1A (endoplasmic reticulum oxidoreductase 1 alpha)
- HSPA5 (heat shock protein family A (Hsp70) member 5)
- SLC38A2 (solute carrier family 38 member 2)
- NR4A3 (nuclear receptor subfamily 4 group A member 3)
- CBL (Cbl proto-oncogene)
- HPCAL1 (hippocalcin like 1)
- RBPJ (recombination signal binding protein for immunoglobulin kappa J region)
- PJA2 (praja ring finger ubiquitin ligase 2)
- ATF7IP (activating transcription factor 7 interacting protein)
- DNAJB1 (DnaJ heat shock protein family (Hsp40) member B1)
- YWHAE (tyrosine 3-monooxygenase/tryptophan 5-monooxygenase activation protein epsilon)
- GATAD2A (GATA zinc finger domain containing 2A)
- PPP6R3 (protein phosphatase 6 regulatory subunit 3)
- POTEF (POTE ankyrin domain family member F)
- LDHB (lactate dehydrogenase B)
- SETD5 (SET domain containing 5)
- COG6 (component of oligomeric golgi complex 6)
- TES (testin LIM domain protein)
- PLOD2 (procollagen-lysine,2-oxoglutarate 5-dioxygenase 2)
- MSN (moesin)
- TRRAP (transformation/transcription domain associated protein)
- HSPA8 (heat shock protein family A (Hsp70) member 8)
- ERBIN (erbb2 interacting protein)
- AEBP2 (AE binding protein 2)
- GLS2 (glutaminase 2)
- FBXO11 (F-box protein 11)
- SOS1 (SOS Ras/Rac guanine nucleotide exchange factor 1)
- MMAB (metabolism of cobalamin associated B)
- ANXA2 (annexin A2)
- GPRC5A (G protein-coupled receptor class C group 5 member A)
- ITGAV (integrin subunit alpha V)
- AHR (aryl hydrocarbon receptor)
- EIF4A2 (eukaryotic translation initiation factor 4A2)
- HIBCH (3-hydroxyisobutyryl-CoA hydrolase)
- FLNA (filamin A)
- AGTPBP1 (ATP/GTP binding carboxypeptidase 1)
- ITPRID2 (ITPR interacting domain containing 2)
- RUBCN (rubicon autophagy regulator)
- NR4A2 (nuclear receptor subfamily 4 group A member 2)
- FXR1 (FMR1 autosomal homolog 1)
- PRRC2B (proline rich coiled-coil 2B)
- RALGAPB (Ral GTPase activating protein non-catalytic subunit beta)
- SEMA4B (semaphorin 4B)
- PNRC1 (proline rich nuclear receptor coactivator 1)
- INTS6 (integrator complex subunit 6)
- NPEPPS (aminopeptidase puromycin sensitive)
- FBXW11 (F-box and WD repeat domain containing 11)
- MAPK14 (mitogen-activated protein kinase 14)
- JMJD1C (jumonji domain containing 1C)
- BRD2 (bromodomain containing 2)
- ANKRD37 (ankyrin repeat domain 37)
- CSNK1A1 (casein kinase 1 alpha 1)
- YTHDF3 (YTH N6-methyladenosine RNA binding protein F3)
- NRIP1 (nuclear receptor interacting protein 1)
- LGALS12 (galectin 12)
- ZNF638 (zinc finger protein 638)
- RNASEH2A (ribonuclease H2 subunit A)
- SPIRE1 (spire type actin nucleation factor 1)
- PREPL (prolyl endopeptidase like)
- HELZ (helicase with zinc finger)
- CAPRIN2 (caprin family member 2)
- PLEC (plectin)
- ARCN1 (archain 1 coat protein complex I subunit delta)
- SLMAP (sarcolemma associated protein)
- SCD (stearoyl-CoA desaturase)
- ATXN1 (ataxin 1)

Decreased expression (100):
BASP1 VIM TMSB10 PHLDB2 AKAP12 IGFBP3 PTMA ZC3HAV1 SAMD4A ASAP1 TAS2R14 FTH1 TPT1 PALM2AKAP2 EGR1 HDAC9 SMYD3 H3-3B RAI14 SMC4 TRIO EEA1 HLA-B NAP1L1 TAF1D
MT2A ARHGAP26 MCTP1 CEMIP2 HNRNPH1 BRAF SLC25A37 DTNA FNIP1 ERC2 TNRC6B ARHGEF12 IGF2 MT1X MEMO1 IER3 NCOR1 DPYD SERPINE2 ZEB1 RAD51B FARP1 EXT1 MON2 CD44
AKAP13 MEF2A TBC1D8 ARMH4 UBE2K DERA RB1CC1 B2M NSRP1 TEAD1 IGF1R RPS23 LIMS1 S100A9 FMN1 PGK1 VCL RIN2 DOCK4 UGGT2 RPL23 DENND4A DYNC2H1 ESYT2 OPTN
AVL9 GPC6 AP3B1 ZKSCAN1 SECISBP2 ARPC2 SDC4 SEMA3A PARD3 MAPKAP1 BTG1 KMT2C MTHFD1L PBX3 ATRX STARD13 TRIM56 PRRC2C ANGPTL4 ARID2 DSCAM CWC27 SPOCK1 YWHAB RPS27A
